# CAPN5

Organism: Homo sapiens
Source: Harmonizome dataset CM4AI KOLF21J CRISPRi Gene Perturbation Atlas
Set type: gene perturbation
Association: gene-gene perturbation associations by differential expression of gene A following perturbation of gene B
Measurement: gene expression by RNA-seq

calpain 5. Calpains are calcium-dependent cysteine proteases involved in signal transduction in a variety of cellular processes. A functional calpain protein consists of an invariant small subunit and 1 of a family of large subunits. CAPN5 is one of the large subunits. Unlike some of the calpains, CAPN5 and CAPN6 lack a calmodulin-like domain IV. Because of the significant similarity to Caenorhabditis elegans sex determination gene tra-3, CAPN5 is also called as HTRA3. [provided by RefSeq, Jul 2008] (NCBI Entrez Gene Database, 726)

Increased expression (313):
C3orf49 ZNF311 C1QTNF3 CCDC184 ARHGAP30 SLC39A4 TEX11 MSR1 ZNF396 SACS SLC25A20 EPHA3 HCST RUNX3 CCDC92 CPO ZNF99 IGFL4 PAQR6 DAND5 ZFP28 INHBE ZNF547 SLC7A9 ACTA1
PDYN ELMO3 PLA2G12B TDRD6 CLIC5 ZNF343 SPNS2 DGKB SRD5A2 ART4 ODAD1 TENT5C CHST5 CHL1 FOXN4 RHCG ADGRG3 NMBR PRLR DNAAF8 PLIN4 SLC46A2 SPINK13 CD209 CRYGN
BTN1A1 SLC44A4 ALOX15 TRIM10 CLEC12A DNAJC5G NPAP1 GLS2 VWA5B2 GPR55 BFSP2 SLC26A7 MROH6 SCN2A KCNE1 PDIA2 LYVE1 ARHGAP36 SPOCD1 MFAP5 DEFB106B FAM221B PTGFR CD164L2 TRPV2
B3GALT2 SMIM9 PDE7B F2 GFRA3 BTLA ATOH1 SSTR1 PEAR1 ADAMTSL2 CPB2 ZBTB42 KCNJ9 FSCN2 PDE6C LRTM3 PDF RSPH4A SLC1A7 NBPF10 ENKUR SRPK3 DOK7 CD70 ARL14EPL
GATA6 CDKL4 MYO18B BEST2 OTOR LAT AVPR1A SPMIP2 STRIT1 FAM240A AGA-DT H4C11 MAJIN TENT5D ELOA2 SPACA9 EPOP NFIX BGN RAG2 LGSN ABHD15 PRB3 SLC35D3 SCRG1
TMEM229A ERAS FAM153A FAM3D SLC22A16 LOX TSSK4 CCDC110 UPK3A SLC6A18 PRB4 PTPRB ITK CNTFR SEMA3G SEMA3B OAF IL5 CATSPER4 MEOX1 CALCA FCGR2A GOLGA6L4 PEX12 HPR
ERVFRD-1 CD6 TAS2R19 PTGDS WFDC1 ADAM2 TMEM204 TDRD12 SLC11A1 SLC6A12 PEBP4 FIBIN CAGE1 DRD2 C2CD4A BAHCC1 HCLS1 KLF9 LRRIQ3 TSLP PRSS51 CSPG4 RORC CHRFAM7A DCAF12L2
APOB DUSP28 SEMG1 RSAD2 GRIN1 OR56A4 AQP6 CYP2C18 ALOXE3 IL18 CLUL1 TMEM253 ADGRL4 RIN1 CITED1 SERPINB4 PLA2G2A KCNA3 LAMB3 SMPD3 ZNF835 FCER1G ART1 LY6G6D BCL2L15
NCR3 TEKT3 HELT CHI3L2 PLA1A PCDHA11 EGR2 ZFP92 EPHA10 PTPN20 PRR35 TPPP2 TMEM31 ATP10B UFSP1 ZNF823 RSPH1 SPINT4 LPA AOC1 DNAH6 MMP10 TAS2R46 MST1R SSX3
PADI4 IFNE RDH16 OTOGL CLCNKA WNK4 RBP4 TMC8 OVCH2 LDHC MAS1 ITIH6 ABCA4 EVPL GRIN2C LHX1 PANO1 ERAP2 ELMOD1 NOXRED1 CD8B CD8A LAMP3 POTEI POTEJ
VCAM1 AMER2 SUN3 POTEF PODNL1 CARD9 PRR15L ANKRD31 ZBED6 WDR81 RAB35 ANAPC1 ACP2 BROX ZSCAN30 SQLE HINFP KIF26A YTHDC1 PI4K2B RASL12 SAAL1 GET4 RAMAC POLR3H
NUDCD1 PLAC8L1 LDLR STMN2 CTDSP1 ZNRF2 TP73 CADM1 SUZ12 SLC35A4 ARIH2 LEMD3 LZTFL1 ARHGEF9 B4GALT1 ZC3H11A WDR93 ADPRM ATP6V1C2 SLC38A10 EPB41L5 SPATC1 STX3 GPR107 ZNF417
HEATR5A MAP3K9 ARNT2 LRP1 MEGF10 RAPGEF4 NAA25 ITM2A KIRREL1 MRNIP DYNC2H1 GHITM ZNF554

Decreased expression (148):
TFAP2C, TRMT2A, PDGFRB, FRRS1, PANX2, MORN3, RPS27A, TMIE, ABCA12, SLC26A8, HPCAL4, KCND1, NGEF, SSUH2, RPS6, BTBD17, SYPL2, SLC5A5, GPNMB, GPR87, IRF4, ZNF324B, GSTM3, ZSWIM1, TMEM233,
TGFBR3L, DNAAF3, TECTA, MAP3K6, GPR78, ZNF223, NHLH2, C6orf58, CFAP126, MAT1A, ZC3H12A, ZBTB7C, LDLRAD2, PAQR9, MAGEL2, C2CD4C, IFI35, DENND2D, FDXACB1, GRAMD2A, UNC50, JAK3, GPSM1, RANGRF, NMNAT1,
MALRD1, TACR1, PLD1, TBC1D5, FNDC10, PRPF3, RAC1, BRIP1, ZRANB1, TICAM2, TMCC2, PLCD3, ZNF862, ARRDC4, CHST2, EPS8L1, UQCRC2, CPD, FUCA1, COL6A2, SSNA1, KIF18A, SPG7, ATP6V1B2, RGS2,
FANK1, CLDN12, SRP19, PRDX1, RNF126, GNL3L, PLEKHB2, RARA, FASTKD5, TAOK1, ATG2A, H2BC13, CDH7, ECRG4, GPD1L, GPAA1, ADAMTSL1, SFR1, VCF2, MTBP, ITPRIPL2, FOXO4, AFAP1L1, CDC123, ASPNAT,
LUC7L2, SUCO, UGT8, MLX, IMMP1L, CAPRIN2, BMS1, TRIM61, GRPEL1, GPI, PPP4R1, RPS23, FLYWCH1, MPG, PTPDC1, RPL15, SEC62, MINDY1, EID2B, PRXL2A, CHMP6, SAP30, CHD2, CLPX, EIF2D,
PHLDA3, MDH2, YAE1, MPV17, CPNE3, NEK6, NEK10, GPX1, MCM7, C11orf58, SMIM7, PIGN, TTF1, KCNK1, RPL4, RPL32, TRMT1L, TXNDC11, NUDCD3, FBXL2, RPL19, ZGRF1, COPS5
